Set: Lovastatin-1500 mg/kg in Corn Oil-Rat-Kidney-5d
Species: Rattus norvegicus
Database: Enrichr library DrugMatrix
Set type: genes differentially expressed in rat or human cells and tissues after a compound
Resource: https://ntp.niehs.nih.gov/drugmatrix/

Up-regulated or higher (298):
Gal, Rnf2, Macrod1, Tmem252, Slc7a12, Lmbrd1, Cox7a2l, Plau, Plrg1, Igfbp2, Bsg, Prodh1, Rps3a, Mgp, Tnfrsf11b, Acaa2, Hacl1, Ndufa10l1, Ephx2, Lias, Psme1, S100b, Vps51, Mat2b, Nme4,
Cxhxorf38, Kgd4, Rpl23, Ltb4r, Pabir1, Pfdn5, Anxa1, Rrp7a, Trappc6a, Cib1, S100a16, Tst, Mcee, Vnn1, Btf3, Apoa2, Wdr18, Pde4d, Uxt, Vps29, Muc17, RGD1565157, Dohh, Tpd52l2, Psmb4,
Mgst1, Bola1, Rita1, Snrpel1, Cyp1a1, Tsc22d3, Selenof, Krt7, Ctsl, Polr2i, Rpl39, Sft2d1, Gpx3, Mgmt, Rpl10, Rps6, Rps15, Ptgds, Pck1, Ibsp, Lhpp, Sar1b, Drd5, Gga3, Mrpl32,
Dnaja2, Atp6v1f, Amacr, Ggh, Atp1a2, Psmc2, Prph2, Ppie, Srrm2, Il2rb, Sstr2, Eif2s1, Kifc1, Fkbp5, Mrpl42, Bdh2, Hspe1, Cdo1, Sat2, Slk, Mtarc1, Slc25a33, Rhcg, Acyp1, Ldha,
Eci3, Aard, Sertad1, Mgat1, Prodh2, Fuca1, Arl1, Gpha2, Zfp418, Cryab, Mrps25, Hadh, Gadd45gip1, Olr1, Ceacam9, Rps5, Msrb1, Trir, Ethe1, Sap30bp, Crem, Fmo1, Herpud1, Cby1, Tnfsf12,
Gamt, Ndufa5, Slc25a25, Ctsf, Rps19, Sds, Rab11a, Psma4, Ndufb8, Naxe, Inmt, Tmem82, Psmb3, Pnpla2, Proc, Dcaf5, Gnpnat1, Pnpt1, Odc1, Atp6v1h, Nudt14, Tln2, Timm13, Selenbp1, Tns1,
Gadd45a, Nedd8, Clpx, Cyb5a, Exosc4, S100a4, Calml4, Arf5, Rpl32, Ftcd, Ccn2, Mtarc2, Psmb2, Paxx, Abtb2, Ndufb10, Nipsnap1, Ldhal1, Sult1a1, Rps11, Usp2, Samm50, Cbr4, Hspa8, Psma2,
Cops4, Etnk1, Gnmt, Ahcy, Tmem256, Cotl1, Suox, Cd3d, Cyp2c6, Decr1, Spry1, Dcn, Hprt1, Lage3, Barhl1, RGD1564906, Ntmt1, Sfr1, Psmd12, Cope, Bckdhb, Psmd6, Fmc1, Mrps30, Thnsl2,
Wfdc2, Ttc1, Tmed7, Hdac11, Psmd3, Mrps31, Irf7, C1h11orf58, PTHR1, Kdelr1, Mrpl9, Yrdc, C1h11orf98, Acadl, Adra1d, Cyp2e1, Farsb, Dusp2, Dgcr6, Acp2, Rab17, Urod, Rnf19a, Rps10, Myo9a,
Hddc3, Rps20, Gfra2, Emc3, Atp1a3, Khk, Dnpep, Ldhb, Psma1, Grpel1, Mcrip2, Use1, Ube2b, Emc6, Depp1, Cox14, Ndufb11, Kcna2, Akap6, Yipf5, Adh1c, Gstp1, Dcxr, Cstb, Clns1a,
Hoxa1, Tmem223, Apoe, Unc50, Tbca, Cpeb4, Aspg, Gdf15, Igfbp3, Glyatl2, Txndc12, Rpl12, Spp2, Pklr, Ubxn6, Cmbl, Olig1, Slc22a12, Smad5, Exosc2, Perp, Lratd1, Prpsap2, Sub1, Setd1a,
Mrps7, Nubp1, Psma6, Cldn3, Sigmar1, RGD1563521, Pgap6, Inpp5b, Pbx2, Dmd, Txn1, Rps6kl1, Rbis, Cebpd, Lamtor2, Katnbl1, Pbld1, Kcnh2, Nxph4, Cyp4b1, Atp6v0b, Acaa1b, Enpep

Down-regulated or lower (302):
Aadat, Abhd14b, Abhd17c, Acsm2, Acss2, Acy1, Adora3, Adss2, Agxt2, Ak3, Akr1a1, Akr7a3, Aldh6a1, Ankrd13c, Anp32e, Anpep, Anxa5, Apcs, Apoo, Arl2bp, Atp1b1, Atp5f1a, Atp5f1c, Atp5mc1, Atp5mc2,
Atp5mc3, Atp5mf, Atp5po, Atp6ap2, Atp6v1a, Atrnl1, Baat, Bach1, Banf1, Bcap31, Bckdk, Bex3, Bkgd, Bmal1, Bnip3l, Bri3, C10h5orf15, C13h1orf115, C17h6orf62-ps1, Calb1, Canx, Casr, Ccdc47, Cd74, Cdhr5,
Cela1, Cfl1, Chpt1, Chst10, Cisd1, Clp1, Clta, Cltc, Cndp1, Cnn3, Cnppd1, Coa5, Col4a1, Col4a5, Col6a3, Copg1, Coprs, Crtap, Cryz, Ctbp1, Ctla2a, Ctnnal1, Ctsh, Cux1-ps1, Cxcl12,
Cxxc5, Cycs, Dapk1, Ddc, Ddx6, Defb1, Dio1, Dlat, Dlg1, Dpp4, Dstn, Dusp7, Egf, Ehd1, Eif4g2, Eif5, Eps8l2, Ermp1, Fads1, Fbln5, Fbxw5, Fh, Fmo3, Folr1, Fth1,
Fxyd2, G6pc1, Gabarap, Galm, Galnt11, Gatm, Gc, Gclc, Gdi2, Gk, Glb1, Glmp, Glod5, Glul, Gsta2, Gstt3, Gucy1b2, Hand1, Hao2, HIST1H4B, Hk1, Hmga2, Hmgn1, Hnmt, Hnrnpm,
Hoga1, Hrg, Hsbp1, Hsd11b2, Hspa5, Id2, Igfbp5, Igsf11, Inhbe, Irf2bpl, Itgb1, Itm2c, Ivns1abp, Jun, Kiaa1191, Pnp, Kmo, Kti12, Lactb2, Lamp1, Laptm4b, LOC103690178, LOC302085, LOC690109, Lrp2,
Lrpap1, Lrrc41, Ltbp4, Maf, Mag, Map4k3, Mgat3, Micos10, Mif, Mims1, Mrfap1, Mrpl41, Msmo1, Mtpn, Mxd4, Myh9, Ndfip1, Ndrg1, Ndufa3, Ndufb5, Nedd4, Nherf1, Ninj1, Nit1, Nlgn2,
Nnt, Nptxr, Nr2f6, Nrep, Nudt4, Osgin1, P4hb, Pacsin2, Pah, Palm2akap2, Papss1, Park7, Pcbp1, Pcca, Pdcd6ip, Pdia3, Pdk2, Pecr, Pgam1, Pgk1, Phb2, Pkig, Plcg1, Plekhb2, Popdc2,
Ppfibp1, Ppp1r1a, Ppp2cb, Ppp2r1b, Prdx1, Prdx2, Prelid1, Prph, Prss8, Psat1, Psmd2, Psph, Ptdss1, Pts, Rab11b, Rab11fip5, Rabep1, Ranbp1, Rbbp7, Rbm8a, Rdh16, Rfk, RGD1565889, Rida, Rnf5,
Rpl29, Rps17, Rps8, Rpsa, Rraga, RT1-Da, Sdcbp, Sdhd, Selenop, Sephs2, Sert1, Sesn1, Skap2, Slc19a1, Slc22a2, Slc25a10, Slc25a3, Slc25a30, Slc35b3, Slc38a2, Slc39a8, Slc3a1, Slc6a18, Slco1a1, Smpd1,
Snw1, Snx3, Sod1, Sorbs1, Sostdc1, Sparc, Spcs3, Spon1, Sptbn1, Srsf5, Stard7, Sult1c2a, Dst, Sumf2, Sypl1, Tacr1, Tcp1, Tff3, Tgm2, Tgoln2, Thada, Tjp1, Tm9sf2, Tmed10, Tollip,
Top1, Tpcn1, Tpm4, Tpp1, Tpt1, Trim2, Tsen34, Tubb4b, Tubb5, Txnip, Ube2l3, UGT1A6, Umod, Upb1, Uqcrh, Uso1, Vdac2, Vdac3, Wdr83os, Wsb2, Ybx1, Ywhah, Zc3h15-ps3, Zfp36l1, Zfp36l2,
Zfp469, Zfp638
